Organism: Homo sapiens
Source: Harmonizome dataset LINCS L1000 CMAP Signatures of Differentially Expressed Genes for Small Molecules
Set type: small molecule perturbation
Association: gene-small molecule associations by differential expression of gene following small molecule perturbation
Measurement: gene expression by L1000 assay

Increased expression (93):
1060P11.3, ABHD4, ADGRG2, AKR1C1, ARL4A, ASNS, ATF3, ATF4, ATP2B1, ATP6V1D, BHLHE40, CACNA1A, CD44, CEBPG, CFD, CHAC1, CHORDC1, CLEC11A, CLNS1A, CNOT2, COL6A2, COL9A3, CPE, CSRP2, CTTN,
CXCL8, CYP1A1, DDIT3, DDIT4, DHRS2, DNAJB1, DRC9, DUSP2, EGR1, EIF5, FCMR, FHL2, FOSL1, GABPB1, GADD45A, GADD45B, GARS1, GCLC, HCAR3, HMOX1, HSPA1A, HSPA6, HSPA8, HSPH1, IFRD1,
JMJD6, JUN, KLF4, KLF6, KLK10, LCN2, MAP1LC3B, ME1, MLF1, MX1, MYC, NFIL3, NQO2, ODC1, P4HA2, PHLDA1, PIR, PLAAT3, PLAUR, PMAIP1, PPP1R15A, PTN, RGCC, SATB1, SERPINH1,
SERTAD2, SLC1A4, SLC2A3, SLC38A1, SLC48A1, SLC7A11, SMAD1, SORBS2, SPRR3, TARS1, TBX3, TMPRSS3, TRIB3, TUBB2A, TXNRD1, UPP1, XPOT, ZBTB20

Decreased expression (83):
ADCY9, ADH1B, ANOS1, ATF5, ATP1B1, BASP1, BCHE, C2CD5, C3, CCL19, CD36, CDH11, CEACAM1, CLINT1, COL21A1, COL4A5, CTDSPL, CTSH, DAPK1, DMD, DNAJA3, ERBB3, ESR1, FABP4, FKBP1B,
FLRT2, FZD6, GBP1, GCH1, GINS1, GUCY1A1, HNMT, HPGD, IDH1, IGFBP5, IGSF3, KANK1, KHDC4, LGALS3BP, LMNB1, LMO3, LRRC17, MALL, MAPK1IP1L, MGAT2, MLEC, MTSS1, MYCN, MYH10, NAV2,
NNMT, NPY1R, PBX1, PNMA2, PRKCD, PYGB, RFTN1, SCUBE2, SFRP1, SLC26A2, SORL1, SOX4, SPTBN1, SRC, STARD7, STMN1, TACSTD2, TARDBP, TFAP2C, TFPI, TFPI2, TGFB1, THBS1, TMEM164, TNFSF10,
TNS1, TNS3, TRIM22, TSPAN13, USP22, WEE1, ZNF512B, ZNF587

Gene list: BRD-A68065211_2-[(chloroacetyl)(3-chlorophenyl)amino]-N-cyclohexyl-2-pyridin-3-ylacetamide_MCF7_6.0_h_10.0_um
